Imiquimod (hydrochloride)_A549
Homo sapiens, Harmonizome dataset Tahoe Therapeutics Tahoe 100M Perturbation Atlas

Imiquimod (hydrochloride) perturbation in A549 cell line (Tahoe Therapeutics)

Set type: drug perturbation
Association: gene-drug perturbation associations by differential expression of gene following drug perturbation
Measurement: gene expression by RNA-seq

Increased expression (100):
- IGFBP3 (insulin like growth factor binding protein 3)
- EEF2 (eukaryotic translation elongation factor 2)
- SPTBN1 (spectrin beta, non-erythrocytic 1)
- SMAD3 (SMAD family member 3)
- ERO1A (endoplasmic reticulum oxidoreductase 1 alpha)
- GRB10 (growth factor receptor bound protein 10)
- NDRG1 (N-myc downstream regulated 1)
- AKAP12 (A-kinase anchoring protein 12)
- SERPINE1 (serpin family E member 1)
- GPRC5A (G protein-coupled receptor class C group 5 member A)
- USP3 (ubiquitin specific peptidase 3)
- SPAG9 (sperm associated antigen 9)
- HSP90AB1 (heat shock protein 90 alpha family class B member 1)
- PTPRJ (protein tyrosine phosphatase receptor type J)
- ANKRD11 (ankyrin repeat domain 11)
- PPP1R15A (protein phosphatase 1 regulatory subunit 15A)
- CA12 (carbonic anhydrase 12)
- RPL4 (ribosomal protein L4)
- GNPDA1 (glucosamine-6-phosphate deaminase 1)
- MCL1 (MCL1 apoptosis regulator, BCL2 family member)
- PHLDB2 (pleckstrin homology like domain family B member 2)
- HELZ (helicase with zinc finger)
- KDM3A (lysine demethylase 3A)
- SOD2 (superoxide dismutase 2)
- FLNA (filamin A)
- FMNL2 (formin like 2)
- AKT3 (AKT serine/threonine kinase 3)
- TNIP1 (TNFAIP3 interacting protein 1)
- RPL3 (ribosomal protein L3)
- ANXA2 (annexin A2)
- PKM (pyruvate kinase M1/2)
- NUP58 (nucleoporin 58)
- FTH1 (ferritin heavy chain 1)
- ADAM17 (ADAM metallopeptidase domain 17)
- FAM13A (family with sequence similarity 13 member A)
- SHB (SH2 domain containing adaptor protein B)
- PGK1 (phosphoglycerate kinase 1)
- WAC (WW domain containing adaptor with coiled-coil)
- UBR5 (ubiquitin protein ligase E3 component n-recognin 5)
- RBPJ (recombination signal binding protein for immunoglobulin kappa J region)
- ABTB2 (ankyrin repeat and BTB domain containing 2)
- SRRM2 (serine/arginine repetitive matrix 2)
- PCBP2 (poly(rC) binding protein 2)
- HDLBP (high density lipoprotein binding protein)
- ITGB1 (integrin subunit beta 1)
- TFG (trafficking from ER to golgi regulator)
- LTBP4 (latent transforming growth factor beta binding protein 4)
- KMT2C (lysine methyltransferase 2C)
- TNS1 (tensin 1)
- ACTN4 (actinin alpha 4)
- LOXL2 (lysyl oxidase like 2)
- PDLIM5 (PDZ and LIM domain 5)
- EPAS1 (endothelial PAS domain protein 1)
- PLEC (plectin)
- UBC (ubiquitin C)
- KCTD9 (potassium channel tetramerization domain containing 9)
- DHFR (dihydrofolate reductase)
- DYNC1H1 (dynein cytoplasmic 1 heavy chain 1)
- ATP1B1 (ATPase Na+/K+ transporting subunit beta 1)
- TBC1D22A (TBC1 domain family member 22A)
- YWHAE (tyrosine 3-monooxygenase/tryptophan 5-monooxygenase activation protein epsilon)
- DAPK1 (death associated protein kinase 1)
- COPA (coat protein complex I subunit alpha)
- FLNB (filamin B)
- MYOF (myoferlin)
- UBE2O (ubiquitin conjugating enzyme E2 O)
- CCNY (cyclin Y)
- TRPM7 (transient receptor potential cation channel subfamily M member 7)
- TRA2A (transformer 2 alpha homolog)
- RHCG (Rh family C glycoprotein)
- HIPK2 (homeodomain interacting protein kinase 2)
- PTPRF (protein tyrosine phosphatase receptor type F)
- C1D (C1D nuclear receptor corepressor)
- CTBP2 (C-terminal binding protein 2)
- CASC3 (CASC3 exon junction complex subunit)
- HILPDA (hypoxia inducible lipid droplet associated)
- BHLHE40 (basic helix-loop-helix family member e40)
- DDIT4 (DNA damage inducible transcript 4)
- AUTS2 (activator of transcription and developmental regulator AUTS2)
- SEMA4B (semaphorin 4B)
- EIF4G2 (eukaryotic translation initiation factor 4 gamma 2)
- WDR43 (WD repeat domain 43)
- HNRNPU (heterogeneous nuclear ribonucleoprotein U)
- ARIH1 (ariadne RBR E3 ubiquitin protein ligase 1)
- MYO1E (myosin IE)
- CALU (calumenin)
- DGKD (diacylglycerol kinase delta)
- IQGAP1 (IQ motif containing GTPase activating protein 1)
- AHNAK (AHNAK nucleoprotein)
- NAV2 (neuron navigator 2)
- MYH9 (myosin heavy chain 9)
- DENND5A (DENN domain containing 5A)
- ARL5B (ARF like GTPase 5B)
- QKI (QKI, KH domain containing RNA binding)
- OLA1 (Obg like ATPase 1)
- ECT2 (epithelial cell transforming 2)
- IGF1R (insulin like growth factor 1 receptor)
- TPM4 (tropomyosin 4)
- SLC2A1 (solute carrier family 2 member 1)
- HUWE1 (HECT, UBA and WWE domain containing E3 ubiquitin protein ligase 1)

Decreased expression (100):
GAPDH, MT2A, RPS6, TMSB10, ASPH, KYNU, RPS2, RPLP1, ACTG1, RPS19, ARHGAP26, TPT1, TFPI, ITGA2, RPL19, TM4SF1, DCBLD2, RPL9, VIM, STAT1, IMMP2L, FTL, RPL37A, RPS16, RPS27A,
RPL12, RPS12, KRT81, RPL38, RPL26, RPS23, RPS8, RPS29, CYP24A1, NRIP1, RPL28, ZBTB20, EIF1, RPS13, RPL31, RPS17, SLC38A2, RPLP2, TXNRD1, NRG1, RPS3, BMERB1, RPS11, RPS5, OSMR,
PDE10A, NR3C1, RPL32, RPL17-C18orf32, SERPINB1, SMYD3, THSD4, RPL35A, FAM107B, PITPNC1, RPS27, SSH2, TAF15, S100A6, GRAMD1B, PFN1, PTMA, RPL35, BICC1, RPL34, RPL36, DDX60L, RPS21, PNRC1, PTBP3,
RPS25, SOS1, SRGAP1, ANXA4, CENPF, SLC25A37, ERC2, RPL7A, LIMCH1, MBD5, RPL18, ZFAND6, MT1X, WWOX, CSGALNACT1, RSPO3, BCL2L1, EIF5B, MAML3, DSCAM, AP3B1, RPS10, RPS14, RPS15, NFE2L2
